Organism: Homo sapiens
Source: CM4AI KOLF21J CRISPRi Gene Perturbation Atlas, Harmonizome

Up-regulated genes (304):
ITPKA, ARHGEF25, TMC8, SMTNL1, GIP, UFSP1, ASCL5, MYO3B, VIT, LOC728743, OR52N2, RNF185, C10orf90, CHRNA6, MYF6, CHRM4, ANKRD33, GRK7, ADAM2, ODAPH, CHADL, MCTS1, TUBB8, DNAAF19, CIITA,
BTLA, HGF, C12orf76, ADAM33, PFKFB1, NYX, COL19A1, AIFM2, PCDHGA9, AMH, PNMA3, LOC730098, SMIM38, STX19, SLFN14, DNAH1, UBE2U, POLR2A, C17orf78, TSPYL1, TRIM34, SLC24A1, CREM, PDPK1, JMJD7,
ADAM32, TMEM213, C19orf18, SLC6A12, BCO2, SOX21, ALOX15, SLC44A4, MUC19, WASHC3, CPSF4L, C12orf60, LRRC56, EML4, DDTL, FAM194C, CPA2, GAD2, BRINP3, LRRTM4, RAD21L1, LRRIQ4, ANKLE1, EFNB1, APOBEC3G,
MT1M, TNFRSF19, AUTS2, SYBU, TTC7B, PIGM, BMP2, FRMPD2, ORMDL3, ZKSCAN2, MPZL3, NPSR1, ENPP6, ID3, IL17C, UGT1A8, ATP4A, CDH9, CRHBP, RPL26L1, CCDC148, SOAT1, MYO16, INSYN1, TMPRSS5,
CYP2A13, CDK4, LEP, CLXN, DORIP1, MARCHF10, LAMB1, CEBPD, ALPG, SESTD1, ABCB1, PSD4, PPP1R21, ZNF112, SCAMP5, GSTM3, ALKBH6, TDRD1, FTL, VN1R1, PTPRQ, NPIPB12, CDX4, RAPGEF4, CFAP119,
CAB39L, SYS1, UBE2QL1, SDR39U1, DLK2, CCNB3, IDO2, NME9, SMIM18, LRRC58, MAP4K1, CRB2, OR3A2, CD34, CCN4, CFAP206, SERPINA5, GRP, EAPP, GHDC, CASP8, MEI4, MEIS2, IRAK1BP1, VWF,
H3-3B, NAP1L5, ZNF91, IZUMO1, PHPT1, SPAG6, PLCZ1, GAD1, RBKS, DPRX, GIMAP4, CAMK1G, RRP1, LRRC24, CASS4, ANXA1, PRSS35, SFTPD, CYP4Z1, KASH5, C2orf78, FBXO4, TRIM58, PRR4, ITGB3,
SPICE1, F2RL2, SLC16A8, PLEK2, DNAJA3, ALDH3B1, DDX56, LYL1, SASH3, SLC34A2, PLIN5, MTERF3, ADAM20, CAPN14, CD80, CSNK1D, CYTIP, CSMD3, CCR6, CCDC191, SBK3, FREM3, TENM4, CXCL5, ZNF850,
RFX4, HTR1D, SULT6B1, CFAP91, RFPL2, SLC10A4, CRTAC1, STK38, FKTN, IL5, PRRT1, GP1BB, SLC25A29, PARP3, LCT, TOMT, FLT3LG, ZMYND8, ACOT12, EIF3G, OSTM1, CPM, ZNF534, LRP1B, C1orf87,
INSL6, SOD3, MOSPD3, FAM241A, ELK1, PAGE4, H6PD, ETNK1, CCDC183, LPO, IGFBP7, ACKR3, KCTD16, GPR18, NPM2, SLC4A9, OVOL1, ACADSB, ALK, OR2AT4, PRDM1, MICOS10-NBL1, CHTF8, N4BP2, CALD1,
PM20D1, MUC15, GABRA2, NXPH3, SLC2A9, C17orf114, BBS9, ALG2, ZEB2, NTF4, GLT1D1, SOST, CRYZL2P-SEC16B, VEPH1, GCC1, PAQR6, TRIM72, GSAP, WRAP53, SPARCL1, GJA9, MAPK9, GPN3, PROKR2, CLDN9,
MEIOSIN, TMEM131, GRID1, MARCKSL1, TRIL, GTF2A2, MYO7A, IL32, EFHB, CNTN6, OR1R1, SLC28A3, ALDH1A2, OR52H1, IGSF11, ARHGAP30, A4GNT, SPDYC, FAAP24, PGPEP1L, DUSP15, CCR4, PRKN, SLC35D3, RASL12,
BCL6B, SSUH2, CPNE5, PTOV1

Silenced gene: TAF10
